Organism: Homo sapiens
Source: Harmonizome dataset LINCS L1000 CMAP Chemical Perturbation Consensus Signatures
Set type: small molecule perturbation
Association: gene-small molecule associations by differential expression of gene following small molecule perturbation
Measurement: gene expression by L1000 assay

Increased expression (366):
EPRS1, SPATA6L, CRELD2, RAD21L1, TMEM97, EIF1, PRSS12, PNP, PGRMC1, SIGLEC6, GNRHR, SNX29P2, SERPING1, SIRT4, LARP4, SAYSD1, NAGA, UBR2, FAM163A, SLC4A1AP, HERC4, EPHA7, KLC1, NUCB2, GP6,
ABI3BP, IL9, CHRNB4, BTC, SLC33A1, SEL1L, DHFRP3, MCF2L2, POU1F1, SH2B3, MORC1, BRCA2, ELF2, SMIM7, ATP2A2, OLAH, DGKE, CRYBA2, DIAPH1, SOX30, IL3, PIGA, ZBED4, ASNS, LCOR,
ITSN2, ARHGEF26, ZNF80, IL2, LINC00588, KIN, SEC31A, KNL1, DPP4, USP53, SERTAD2, ZNF214, GLRA3, PTTG1IP, RIMBP2, ADCY7, SPAG9, CEP97, ZNF407, OSR2, H2BC5, LIN37, JMJD6, GLT8D1, ZNF81,
LRAT, ANKRD36BP2, SUCO, CHAC1, UPF2, PCYOX1L, PKNOX2, SGCD, PTGFR, ADGB, NLGN4X, AGBL3, TAF1A, PTPRR, CMKLR2, SOX11, IL26, HAND1, HRH4, CYB5R1, POLR3F, LMCD1, CTH, TRPC5, HMBOX1,
H2BC15, RARS2, FMO5, KLF8, TMOD2, BTAF1, TMEM41B, YOD1, ZNF10, DDX1, PDE12, DRC9, BPGM, LPAR2, CLCA3P, HLX, MSTN, DTWD1, CAB39, ZBTB6, CDH11, TBCB, HSD17B4, ZNF674, NTRK1,
IFI44, CRELD1, VPS39, CPEB3, PDZRN3, CORIN, GCM2, COPB2, RPS15A, SLC35B1, GNGT1, TXNL4B, NUP205, USH2A, ZNF451, ACAP2, CYB5R3, THAP9, CREG1, KANSL1L, CYSLTR1, STK17A, NAALAD2, SPO11, MTHFD2,
OR2B2, VKORC1, RFPL1, INTS12, IFNA5, HERPUD1, PDE6C, LDHAL6B, VASH2, TRPC6, ACYP1, ST6GALNAC5, UNC5C, LPIN1, SPICE1, PPIP5K2, TMCO1, MSX2, RAVER2, NSUN7, PSME4, MARK3, AHCTF1, TOB1, SCN11A,
PNLIP, TERF2IP, ARHGAP25, OPN1SW, SPAST, ATG2B, TRMT44, ITGB6, SEC24D, GYPE, CTSL, FKBP14, ARL15, ANKS1A, TSPAN2, CLEC11A, ZNF480, ERO1B, EHHADH, AGO3, WDCP, PANK3, OPRM1, GPC4, PANX1,
RIOK2, RALA, PAPOLB, COL6A2, TOM1L1, LAMP2, RORB, LCP1, RAB9BP1, CEP55, WASL, ZNF471, CDK5RAP3, MYEF2, CCDC144A, ACTL6A, CPA1, IFT20, HAND2-AS1, VPS8, MFAP1, ULK1, TUBA1A, ACOXL, CCNA1,
MXI1, TEX12, RET, ZNF157, ATF4, LRP2BP, SLC46A3, SLC39A14, PPFIA1, ZBTB33, TAS2R10, CRY2, SMG1, DDIT4, SENP5, ZNF254, COL6A1, KIAA0408, RECK, CYP7A1, HCN4, BPESC1, PAX4, MTUS2, SUV39H2,
NOAZFP, EIF4EBP1, ZNF780B, KIDINS220, ATXN2L, RBBP6, FDPS, LYST, TIPARP, RSRP1, VENTXP1, ZMYM6, TDRD1, STAMBPL1, POU4F2, HNRNPA3P1, PMCHL1, ABCA12, SDF2L1, NR4A1, SHOC2, IMPG1, WNT5A, PURG, TRIM24,
SCAPER, ZBED8, NLGN4Y, MIA2, NUMB, MTMR8, FOXL2, MARS1, RUBCN, SMIM14, MPHOSPH10, BAG3, CTR9, COPB1, TMPRSS4, RFC1, EPYC, PIWIL1, ATXN3, SBNO1, THAP9-AS1, SMPDL3B, FDFT1, CCR4, ATP6V0A2,
ZNF23, BNIP3L, KRT12, JTB, MCFD2, YPEL5, AKAP9, RNPS1, PDIA3, UFSP2, BPNT1, SPIB, BAZ2A, PLAAT1, KRTAP9-9, SEC22A, MSH6, AP4E1, ERCC5, KIF16B, SNX16, B4GALT4, IFNA1, CCDC121, FBXO28,
OTUD3, CSGALNACT2, BCL10, SLC67A2, AAMDC, RBM12B, GAN, IDI1, DNAJB4, GNPAT, SGCG, RABAC1, FAM30A, AFG2B, ZNF484, RSF1, SUMO1, IQCH, TMED5, ISL1, HS3ST3B1, HMGCS1, IL17A, RAD17, WARS1,
ARHGAP26, FBXO4, RPS6KA2, C6, TOP2B, RNF34, PRRC1, TPP1, TRIM58, C1GALT1, SLC25A31, TAF1B, DAP3, CFAP68, GOLPH3L, CA5B

Decreased expression (374):
MSRA, SLC5A2, NQO1, GRM1, RPS14, B3GNT4, SLC22A6, IFNB1, KCNJ9, JMJD7, KIFC3, PHYHIP, MIR124-1HG, GBX1, AQP7, F3, NPHS2, KIF25, B4GALNT1, TRIM17, GABRA1, OR1F2P, ADPRH, SLC7A10, IL18BP,
PARP3, ADAT1, PLEKHJ1, ABCG4, OXCT2, DIPK2B, SNCB, CAMK1, BMP8A, EPB41L1, CEACAM3, APOL5, GDF9, SEMA3G, ROM1, KCNIP2, KIR2DL1, RHOB, GPR137, LIPE, DENND6B, PPP1R17, LINC01565, SLC22A8, TFAP4,
PRKAR1B, LITAF, SRCAP, FRMD1, CLBA1, PGM5, GLI1, SLC16A6, HDAC11, DHRS12, GGTLC2, SPTBN2, SEPTIN4, ZNF76, INE1, PHLDB1, GJC2, SHBG, OR3A3, TYRP1, WDR4, SLC12A3, CNN2, SOD3, AGRN,
HTR1D, NEURL1, PKP3, KCNC1, TNMD, TMC6, PTPA, SHC3, SFN, GPR143, CNTN2, INO80D, TRIM16, GPD1, KCNJ6, PTH1R, RAB11FIP3, VRTN, NRIP2, GALE, MTCH2, CADM3-AS1, SLC13A3, KRT8, UMOD,
MC1R, CRYAA, TREML2, EPS8L2, PTGES2, LGMN, GPRC5B, ACR, VEGFB, EDN2, SLC22A14, FKBP6, LYRM9, GPS1, KIR3DL1, PBX2P1, RNF208, FUT6, HSPB7, AP1M2, RABL6, ADGRA3, VWA7, RHOD, SYT2,
ZBTB7B, FHIT, LINC01260, MATK, ACE, HPCAL4, ALX3, TEX13B, GPR52, TP53, MZT2A, EDA, NAGLU, PTMA, RPS13, EIF2S3, KIR2DS4, RPL23AP32, ECE2, KCTD17, GPR3, INAVA, CTNNA3, TCF3, DYNC1I1,
BMP4, PPCS, LRRC61, SCARA3, APRT, RRP1, ATP5MC3, HROB, KLC2, GABRB2, PCDHB3, SLC25A10, PPP1R13L, KRT33B, APOE, S100G, ADAM11, HTR1A, CRHR1, TYRO3, NYX, NGF, NUDT7, SPTB, HYI,
OBSCN, DPEP1, AKAP3, ALKBH4, TAF6L, XPNPEP2, ABHD11, NCR3, DYRK1B, PDE9A, PTPRO, FARP1, GJD2, ARHGEF9, THOP1, RBMX, SCN1B, HR, PKD2L1, ALDH3B1, KMT2D, ERGIC3, LHX1, TRIP13, SLC22A13,
APOM, CFAP410, TRIP10, FAM153A, METTL1, CRYBB3, HNF1B, DPP6, CYRIB, ATIC, LIMK1, ADM2, LGI2, RNF186, SLC6A7, GDF2, ST20, OCA2, GRIK5, TMEM223, CETN1, SLC8A2, LHX2, SLC28A1, REM1,
OTOF, PLXNB1, MUC3A, VTI1B, STK11, GRM4, AAK1, NOX1, VAX2, TNS4, ADSS2, GABRD, GNG3, AQP2, ABHD14A, NHEJ1, XRCC5, TUSC2, EML3, HRH2, SLC9A5, USB1, PDE8B, RARB, UCHL1,
SULT2B1, PPP2R1A, TP53TG1, RPS6, HHLA1, CRYBB1, ZNF219, GLB1L, NR2F1, MAGEH1, LEP, B9D1, ARHGEF15, TYR, SPIN2A, ALPL, AOC1, CUBN, TRAPPC9, FHL3, PHLDA3, GRIN1, OR7C2, CASR, FUT3,
SHMT1, FOXC2, ICOSLG, CHMP4A, RPS29, CASP5, SLC13A2, GIT1, LRRN2, SGSH, OMG, FRAS1, KCNAB3, PVT1, NPFFR1, POM121, VENTX, SPTBN5, CHRNA2, KLK14, ADAM30, SNN, RBM3, FAT1, ARHGEF38,
LEF1, SLC4A4, UGT2B28, SCN2A, CSDC2, NCKIPSD, WSCD1, MRAS, ADAM20, GPRC5D, TNFRSF10C, TOR4A, ITGA3, CHRNB1, POMT2, CRYBB2, NR2F6, KCNAB1, KCNJ16, IFNA17, IL36A, GRINA, OPRK1, OR2F1, OLA1,
COQ4, ZKSCAN3, C2orf72, NALF2, DAPK2, NFKBIA, MTHFS, C1orf56, FAT2, ASIC2, DNAAF8, PDE4A, PEX10, IRF5, LINC03124, SMNDC1, PARD6A, RPL31, EMX1, CD8B, SMO, MAGEC2, CHRDL1, RHPN1-AS1, ZBTB22,
ZNF696, TRMT61A, FGF1, CYBRD1, SPEF1, DNAAF1, SH3GL2, MYL5, NAGPA, PCDHA3, RNPEP, RAPGEF1, PRR34, CHD7, NKX2-5, AGAP2, ERN2, ERI3, STAT3, EXOSC2, USP19, CACNG2, CEND1, NEUROD2

Gene set: BRD-K24711162
